CPC003 HA1E 24H-vorinostat-10.0
Homo sapiens, Enrichr library LINCS L1000 Chem Pert

Set type: genes differentially expressed after treatment with a drug or compound
Resource: https://clue.io/

Up-regulated or higher (200):
GABRA6, ANAPC5, FBXO24, BNC2, CD163, IGHM, CD40, ADAMTS7, ENPP1, DPF2, ASPH, KCNA2, TCP11L1, CPOX, TEDC2, CES2, WASHC4, HDAC6, AKAP13, AKAP9, CACNA1D, AKR1C2, IMPG1, OR1D2, NRSN2,
ATP6V0E1, LDLRAP1, TCF12, APLP1, FOXJ2, DDX60, PRAMEF11, APOE, ARHGAP33, MEIS3P1, RREB1, AP1S1, RELB, ADRA1A, FCGR2C, TAF5, INPP5B, KAT2B, PLPBP, MEAK7, PSEN1, C6orf120, ARG2, EPHX2, ANKRD12,
LILRB3, ZNF586, APEH, H2AX, HTR5A, ALDH3A1, CASKIN2, CAPG, ITGA8, NABP2, FRS2, DPT, ZNF862, ITPK1, TRIM2, XK, KCNQ2, AURKA, CA4, NUP160, COL18A1, FAS, STK10, AHCYL2, IPO7,
CFH, LEPR, PPP1R3D, NRTN, GNA14, WASHC3, ENDOU, WSB2, ABCA1, ABCF2, ITGA2B, EPHA3, GP9, TAF9B, ACOX1, CCNA1, CMPK1, CCDC144A, APBB2, CDK13, KIF18B, ARHGAP35, ADAM17, CD81, SYNRG,
ATP6V0A2, ALMS1, ANKRA2, RHOV, EPS8L1, WNT7A, MELK, TGFBR2, HLA-DRA, IGSF3, ANGPTL2, CD8B, COPS7B, BCL6, PTMA, CD93, FERMT2, PROS1, HAB1, ACOT9, NUSAP1, TBC1D1, DLGAP2, CLN3, NR4A2,
RETREG2, FASTKD5, CSF2RA, NPM1, MCOLN1, KCNA3, LAMA3, CCKBR, TMEM97, GAL, OSBPL7, MTERF3, KLHL26, PKLR, AOX1, ANKMY1, PSG3, PRPSAP2, TOR3A, IL16, HMOX2, GLE1, CDC14B, PRKD3, NBR1,
PSEN2, GDF10, ITGB4, CD68, KDM6A, KCNQ1, BRD3OS, SPAG7, APLNR, CASP1, ZKSCAN4, GOLGB1, ARHGDIA, SLCO5A1, DDX27, KCNF1, TCP10L3, MARS1, CCND2, INO80B, ELK1, POGLUT2, CANT1, IL17RC, DKFZP434A062,
EHD2, CLOCK, HSPH1, ACTL7A, TMEM223, NPEPL1, TCTA, EP300, FKBP3, EI24, GOLGA1, EN1, RNH1, C1QA, HS2ST1, APOF, SPIDR, REEP4, HNRNPL, CPNE6, DNMT3L, RASA1, LAP3, APMAP, PTGES

Down-regulated or lower (172):
AASDHPPT, ABCB6, ACTR5, ACVR1, ADCY2, ADCY3, AICDA, AIMP2, ALMS1, ANAPC5, AP1M2, AP3D1, APC2, ARID5B, ASB1, ATRX, AZIN1, BCLAF1, BCR, BHMT, BLCAP, BOP1, BRD4, BRF2, BUB1,
C1orf56, C2, C3, CADM4, CALM1, CAMK2G, CAPZB, CASP3, CATSPERG, CAV1, CBX3, CCHCR1, CCKAR, CCL17, CCL18, CCL5, CCZ1, CD28, CD52, CDV3, CENPE, CEP135, CETN2, CHAT, CHD7,
CHL1, CHRNA4, CISD1, CLEC4M, CLXN, CNOT7, COL11A1, COL19A1, COMMD4, CORIN, CPS1, CPS1-IT1, CR2, CRHR1, CRHR2, CRYZ, CSPG5, CTNND1, CTRL, CTTN, CYFIP2, CYP1A1, DACH1, DAXX, DCAF8,
DCK, DEGS1, DENR, DHRS2, DKK3, DMAC2L, DNAH17, DNAJC4, DOCK6, DOK4, DPYD, DRAM1, DUSP4, EHMT1, EIF3M, EIF4A1, EPRS1, EPS8L2, ERBIN, ERVMER34-1, EYA2, FAIM, FAM13A, FGA, FOXF1,
FOXI1, FTSJ1, GAA, GAPDH, GET1, GGA1, GHITM, GJA5, GOLPH3, GPR65, GRK2, GRK3, GTF2H5, HHEX, HLA-DMA, HMCES, HRC, HROB, HSD17B11, ID4, IL1A, JPT2, KCTD5, KDELR2, KNG1,
KNL1, KXD1, LINC01565, LYRM1, LYSET, MNAT1, MTDH, MYL9, NIPSNAP1, NISCH, NOSIP, NUP133, OXA1L, OXCT1, PIGB, PRB1, PRDX6, PSMC4, PSMC6, PTGER4, PTGES, PTGS1, PTPN1, PUM2, PVRIG,
RAP1GAP, RBM12B, RFC2, RFX5, RGS2, RNPS1, RPN1, SH3BP5, SHB, SLC19A4P, SLC25A46, SPTAN1, TALDO1, TANC2, TCERG1, TMCO1, TMED10, TOP2A, TRMT5, TSPAN3, VPS72, ZNF395
